Down-regulated Genes In The Heart Of Dox Treated FRDAkd Mice After 4 Wk Rescue Vs WT Mice GSE98790
Mus musculus, Enrichr library HDSigDB Mouse 2021

Study: GSE98790
Set type: gene signatures collected for Huntington's disease research
Resource: https://www.hdinhd.org/

Genes (38):
- Scube2 (signal peptide, CUB domain, EGF-like 2)
- Kank3 (KN motif and ankyrin repeat domains 3)
- Ccnd2 (cyclin D2)
- Anapc16 (anaphase promoting complex subunit 16)
- Gchfr (GTP cyclohydrolase I feedback regulator)
- Haus8 (4HAUS augmin-like complex, subunit 8)
- Sidt2 (SID1 transmembrane family, member 2)
- Flvcr2 (feline leukemia virus subgroup C cellular receptor 2)
- Srl (sarcalumenin)
- Fxn (frataxin)
- Scn4b (sodium channel, type IV, beta)
- Pfkl (phosphofructokinase, liver, B-type)
- Tbc1d10c (TBC1 domain family, member 10c)
- Rab5a (RAB5A, member RAS oncogene family)
- Acy3 (aminoacylase 3)
- Aqp1 (aquaporin 1)
- Ano10 (anoctamin 10)
- Hcn2 (hyperpolarization-activated, cyclic nucleotide-gated K+ 2)
- Galnt1 (polypeptide N-acetylgalactosaminyltransferase 1)
- Tnnt1 (troponin T1, skeletal, slow)
- Ubap2l (ubiquitin-associated protein 2-like)
- Lrp11 (low density lipoprotein receptor-related protein 11)
- Fam234a (family with sequence similarity 234, member A)
- Ulk2 (unc-51 like kinase 2)
- Dpy30 (dpy-30, histone methyltransferase complex regulatory subunit)
- Ghr (growth hormone receptor)
- Ldhd (lactate dehydrogenase D)
- Akap7 (A kinase anchor protein 7)
- Cenpa (centromere protein A)
- Pgm5 (phosphoglucomutase 5)
- Nacc2 (nucleus accumbens associated 2, BEN and BTB (POZ) domain containing)
- Kcnip2 (Kv channel-interacting protein 2)
- Cog6 (component of oligomeric golgi complex 6)
- Fam76a (family with sequence similarity 76, member A)
- Psma3 (proteasome subunit alpha 3)
- Gucd1 (guanylyl cyclase domain containing 1)
- Flt1 (FMS-like tyrosine kinase 1)
- Kmt5a (lysine methyltransferase 5A)
